MIEF1
Homo sapiens, CM4AI KOLF21J CRISPRi Gene Perturbation Atlas, Harmonizome

Up-regulated genes (255):
ABCA13 ACE ACTR1A ACY3 ADAT3 ADH4 AKR1B15 ALS2CL ANGPTL3 ANO3 AQP7 ARGFX ARHGAP36 ARHGDIG ARID2 ARL6IP4 ARR3 ATP2C2 ATP5PF ATP6V0D2 B3GALT2 BCL2L1 BDKRB2 BTBD3 BTNL2
C16orf86 C7orf33 C9orf153 CA1 CA6 CALHM5 CAMK2G CASP4 CASS4 CCDC177 CCDC43 CD200R1 CD28 CD34 CDRT15L2 CFAP65 CHADL CHRNB3 CLEC7A CMKLR1 CMTM2 CPLX2 CRYBB3 CTRC CYP2D6
DDC DHH DNAAF6 DPEP2NB DST DUSP6 EDN1 EFCC1 EGFL6 EMCN ENPP3 EPHA4 ERAP2 ERFL ERVFRD-1 EXT2 F2 FAM240A FANK1 FBLN7 FMO2 FOXB1 FOXN4 FPR1 FRK
GABARAPL1 GABRR3 GCSAM GHR GJA3 GJB3 GLOD5 GPBAR1 GPR62 GPR75 GPR85 GSTA2 GYS2 HGD HLA-F HMX3 HNF1A HSD17B8 HSPB6 HSPBAP1 HTD2 HTR4 IL17B IL18R1 IQCF1
ITGBL1 JAML KCNA2 KCNH4 KLF5 KPNA7 KYNU LAMTOR2 LCN12 LCN15 LCNL1 LDHB LHX3 LOC114841035 LOC122526780 LOC124906010 LONRF2 LRRD1 LVRN MAMDC4 MAP3K3 MAP4 MAS1 MCHR1 MCMDC2
MFAP5 MIPEP MLN MMP13 MROH1 MT1G MTX3 MYBPHL MYL11 MYOZ2 MZB1 NFE2 NKRF NOS1 NTF4 NTRK2 OR10A2 OR2A1 OR2H2 OVGP1 PATL1 PCDHA3 PCDHB10 PCDHGB3 PDYN
PDZRN4 PEX19 PGR PLGLB2 PLIN1 PLSCR4 PMP2 PNPLA5 POU3F2 PPP1R14C PRDM8 PRICKLE4 PRM1 PRSS33 PTGER1 RACK1 RAD52 RAMP1 RFPL2 RFTN2 RGPD6 RHOJ RLN1 RNASE13 RNASE7
RNF17 RNF43 ROPN1L RPEL1 RPL27 RRAGD SAA2 SCEL SCRT2 SELENOP SHC1 SHC4 SHISA8 SHTN1 SIRT7 SIX3 SLC24A1 SLC24A3 SLC25A31 SLC25A51 SLC38A8 SLC39A12 SLC4A1 SLC6A1 SLX4
SMG5 SMIM20 SPATA25 SPINK1 SPINK13 SPINT3 SPMAP2L SPOCK2 SPTBN5 ST8SIA4 STYXL2 SULT1A4 SUMO4 SYCP2 SYF2 SYT5 TBC1D3B TCN1 TCP11 TDRD6 THSD8 TIMM29 TINCR TLE5 TLR4
TMEM204 TMEM37 TMPRSS12 TPPP TPPP2 TRIM55 TRPM1 TSHZ1 TSPAN16 TTC16 TTR TUBA3E TUBB1 TXK UBE2J1 UFSP1 VWC2 WDR87 WFDC9 WNT16 XRCC2 YIPF7 YWHAE ZAN ZBTB16
ZFP91 ZNF467 ZNF492 ZNF605 ZNF835
